Organism: Homo sapiens
Source: CM4AI KOLF21J CRISPRi Gene Perturbation Atlas, Harmonizome

Up-regulated genes (277):
EBF2, AIMP1, TPPP2, NGB, PRKAR1B, NBEAL1, RAPSN, BTNL8, TRIM17, SRSF9, SIX2, ADCY10, SCN2B, ODF1, RPS9, C6, PHF24, RPLP2, ANKRD36, TYROBP, CDH17, GNG5, TMPRSS6, LIX1, ISL2,
ZDHHC9, CNOT8, SCN3A, TRAPPC6A, UQCRH, PCDHB8, TAS2R19, SHTN1, NOTUM, PUM3, GALNT5, GPRASP3, XKR4, LARP6, SLC35B4, ARHGDIB, MYL3, TECRL, KRTAP13-4, FOSB, ISY1, DDX21, OR6B1, RHAG, TM6SF1,
FGF4, SELENOP, HENMT1, ZNF331, TIMM17B, PCDHAC1, MUC20, NPIPA6, PAX7, CDC20B, ADAM7, BRI3, GLRX, ENTREP3, CABP7, PTCRA, PTGER1, SLC35E1, IL33, PRPF8, S100B, OR52A5, NPY5R, PAX6, LOXHD1,
LAMB4, UGP2, GIPC3, SLURP2, MUC15, CYSLTR1, OR2F1, PIK3C2G, SCRG1, DHRS9, OVOL3, GLYCTK, SLC4A4, EIF1B, FGF16, NPAP1, RPL37, RPS29, PLGLB1, NUTM2B, SHLD2, B3GNT6, PRRT1B, TSHZ3, TRIM77,
SLIT1, FAM186A, RPA4, CCDC38, SGPP2, GCSAM, LARS1, PCDHGA1, TRPC7, FAM86B2, SERINC4, KCNK15, RPS10, ADAMTS13, AMBP, GNAI3, MARK2, CILP, CDT1, C19orf67, PCP2, SPMAP1, NHERF4, GPR35, EOMES,
RPL24, NTRK1, GABARAP, WDPCP, SYBU, CFAP45, TNFRSF13B, TDRD6, BTN3A1, SRL, USP26, ATP6V0D2, TCF24, EIF3CL, CRYGA, RDH14, NTNG2, GOLGA6B, CLEC4D, LDHAL6A, FPR1, AXDND1, H3C14, RSPH14, ITGAD,
ZNF765, CA9, PNLIPRP3, RPL37A, MYH13, SPAM1, PARP3, MKLN1, LCNL1, TP53RK, PLAAT4, GOLGA8H, FKBP9, KCNN4, WNT10B, PABPC1, RPL11, SERTM1, PRB1, ADTRP, CACNA1I, CCDC74A, ITIH2, BEST3, WSB2,
GALR3, RPL12, BTBD19, TMPRSS5, SPMIP3, LRRK2, FOLR1, MIOX, MIS18A, STYXL2, BPIFB1, MDK, GPR33, STYK1, ASB4, CABP5, EPHX3, CYP2C18, PF4V1, SNTN, RPS12, TMPRSS11F, SLA, RPS28, YY2,
CGA, NCR3, RPL32, CLEC4G, LST1, EFNA5, NOP16, SLC30A2, LEF1, CLNK, HERC4, NDP, LRRTM2, PLA2G2C, POTEF, RHOJ, MS4A6E, ZNF841, GTF2E2, PCDHB6, VEGFD, DTWD1, RPL3, SIGLEC15, ZC3H6,
SOWAHA, TMEM183A, NUBP2, ASB15, CCDC190, N4BP2L2, SPG11, UBXN8, SLC7A13, EML4, UPK3A, FRK, SLC28A3, SLC6A1, LGALS12, TRAT1, RUSF1, SIM2, CAPS, GPN3, SMARCA5, KLHL6, EMP3, ADCY2, C16orf78,
BRK1, FLRT3, SPRR1B, PRAMEF1, KLHL17, SYN3, APOBEC3G, DNAJC5G, EPGN, PEAK3, SSR3, NYX, PSD4, ELMO3, IKZF1, SIGLECL1, TERB1, C5orf46, CHERP, DAB2, C22orf42, BEGAIN, RSPH10B2, IRF7, GRM6,
PRODH2, NDUFAF4

Silenced gene: MRPS23
